Organism: Homo sapiens
Source: Harmonizome dataset LINCS L1000 CMAP Chemical Perturbation Consensus Signatures
Set type: small molecule perturbation
Association: gene-small molecule associations by differential expression of gene following small molecule perturbation
Measurement: gene expression by L1000 assay

Increased expression (236):
TAT, ZNF227, SMAD9, CEP97, BCAS2, TMEM59, RANBP9, ZNF571, MORC3, NR2C2, PROZ, TEX15, FERMT1, TAF7L, REST, GABPA, CDC5L, RGS4, RBM4B, CENPC, TMPO, AFF4, ZNF10, MTHFD2L, THAP1,
MANBA, UTP6, PDCD6IP, ZNF23, AP1G1, DNAJA1, N4BP2L2, KIFBP, FOXE1, INPP5B, RPS4X, GPBP1L1, RPL6, CCDC28A, IKZF5, DGKE, HMGB2, ISCU, NXT2, RBM5, HMGN1, SF3B1, USO1, ADAM7, OGA,
MED21, STARD5, FCHSD2, PIK3C2G, CGGBP1, PTGES3, CREG1, GOLGA4, RCHY1, SCUBE3, NFYB, RFC1, METTL18, MTO1, SERINC1, ZNF214, ARCN1, TRIP11, MORF4L1, PBX3, TGDS, ZNF614, EDDM3B, FIP1L1, SLC38A2,
CYP39A1, MAGEA8, CXCL9, VPS26C, ANKRD12, MOB4, COPB1, FPGT, ZBTB14, ZNF223, HBP1, ZNF331, TAF7, DDX3X, TAB2, CYP20A1, STAM2, TRIM23, PSMC2, GTF2B, MBTPS1, SNX13, CLK4, KIF23, DCTN4,
NUP62CL, SUMO1, KDM6A, TOR1AIP1, SMC6, POLR3F, NIPBL, DIO1, DDX5, P2RY1, RNF139, GBE1, ALDH6A1, EIF1B, GREM1, PNRC1, PTTG1, KNTC1, UBE2D3, MPL, INSIG2, ATAD2, GMNN, ZSCAN9, APOF,
SRP14, TMEM168, RBM39, NSUN6, TENT5A, LCOR, RAP1A, ENY2, ANO1, KIF15, PPFIA1, ARK2N, FRYL, HADHB, TOPORS, RYR2, CACYBP, RAB6A, CLEC1B, PJA2, HSPA13, RSRC2, RPS6KB1, ZXDC, MBL2,
AHCTF1, BTN2A1, BNIP2, WAC, LAMTOR3, TTK, ASPM, SPP2, KIF4A, ADAM12, ZKSCAN8, GOLGA5, TVP23B, MBD4, MORF4L2, ARMCX5, ZNF235, ARSB, BTAF1, ZNF529, INTS12, ACBD3, CEP135, CHORDC1, VSNL1,
DONSON, TTI2, MAPKAPK5-AS1, GIT2, DSP, ZNF222, DNAJB9, MPC1, DNAJC9, SSR1, ZFR, ING2, CCDC93, CKS1B, DENND4A, MARCHF5, SELENOF, ETNPPL, CNTRL, CXCL11, GDI2, CA2, GLS2, SEC24D, HAUS6,
KIFAP3, ARGLU1, MTUS2, METTL4, TRIM24, OXSM, ERO1B, NONO, YRDC, CYP2C8, C6orf62, COLEC10, NAPG, PIGA, RIOK2, KDM3A, MMADHC, LHFPL2, DCLRE1B, DR1, CCNE2, CCDC15, RAD21, EXOC7, MBIP,
DERL1, CTH, CNOT8, MED17, ANKH, ITGA9, SERPINA7, CEP152, TTLL7, PPP1R12A, SEC14L1P1

Decreased expression (333):
HCFC1R1, FASTKD4, NECAB3, ZNF358, PDE9A, DUS1L, PDLIM2, BIN1, MRPL12, POLL, KANK3, ZNF593, TXNRD2, TMEM121, TSR3, MRPL28, SLC25A10, PACSIN3, FAAP100, SLC12A4, TRIP10, PRMT7, MPI, UBTD1, TNFRSF10C,
ENDOG, MYG1, PSEN2, CD151, ADRA2C, DHRS11, VARS1, PTDSS2, TMEM222, JMJD4, CUEDC2, PLEKHF1, CASKIN2, PIGQ, PTGES2, RASSF7, CAVIN3, POMT2, INO80B, RIN1, RRP1, CLBA1, DVL1, THEM6, DECR2,
CSNK1G2, FBXL8, RNF126P1, BCL2L1, HMOX2, OPLAH, CROCC, SGSH, KCTD17, TSSC4, NSMF, CHMP6, KCNIP2, PAOX, ZDHHC14, CPTP, APEH, TMEM161A, TBC1D16, CHST12, CYBC1, GAS2L1, TMEM62, KIFC3, NAT9,
NR2F6, SLC25A11, OXLD1, CAMK1, CSTPP1, BTN2A3P, ZDHHC24, CUEDC1, RAB11FIP5, POM121, PTCD1, P3H4, ATP5MC1, SPINT1, CLUH, GPS1, GTF2F1, OR10H1, NFKBIE, TRMT61A, B3GAT3, BEAN1, B4GALT2, APOBEC3F, MYL5,
MLST8, GNAT1, EIF2B4, MAPK4, LMX1B, SMPD2, TICAM1, CENPB, SLC38A12, GIPC1, UBL4A, RHOC, CACNA1G, BOP1, REXO4, WSCD1, SLC19A1, PKN1, NNMT, UBOX5, RNF126, SEMA3B, CLDN3, CLCF1, PEX10,
GDPD5, TMC6, NAA10, R3HCC1, ATP5F1D, COX15, HAUS7, ATAD3A, AURKAIP1, B4GALT7, NFKBIA, SLC16A5, ARMH3, MAP1LC3C, PKP3, PAX2, ALDH1A3, CDX4, FRAS1, ADGRB1, DPH2, ABCA2, AGPAT2, ANXA2, PEX16,
ALPI, SRI, SORBS3, PCYT2, C10orf95, SHARPIN, NECTIN2, RHBDD3, HPS1, CTBP2, FARSA, HKDC1, RFXANK, HS1BP3, CFAP410, ZNF787, RUVBL1, HYAL2, NUDT18, GNB1L, P3H3, GNLY, PIGZ, CLPP, DNAAF8,
MPST, PDE4A, OSGIN1, KIF1C, GSS, GAMT, MSLN, ZNF629, UBXN1, TMCC1, MYL3, EXTL3, CACNA1S, APOA4, FSCN2, HTT, GPR161, CENPX, SLC39A1, RDH8, KIR3DL3, CLN6, WDR4, PRSS22, INPP4B,
GRAP2, SLC52A2, GSDMD, HYI, EDN1, LBR, IL22, DEXI, EIF3B, RGS12, APC2, MIPEP, TGIF2, PNPO, PLEKHA4, RIPK4, RRP9, BLVRA, CHRNB2, MCMBP, MRTO4, GALK1, TEX264, MKRN3, PHLDB1,
HMBS, PALM, SPAG8, MAN1B1, GLP1R, SH3BP2, TWF2, NRIP2, TBL3, CYP2W1, TGFBI, PYCR3, LGALS3BP, XYLT2, WDR43, TRPC2, PRF1, TMEM94, NF2, ACBD4, MRM1, PPM1G, AGAP2, PCBP4, XAB2,
PGLS, EGLN2, MOSPD3, NT5C, MGAT3, CCKBR, PICK1, PLCH2, NPR1, ZNF324B, FBXO2, DNPEP, PPAN, TNFRSF12A, TFEB, NUBP2, IGF2-AS, EVX1, IDH3B, GFER, MAP7D1, POMGNT1, BMERB1, LRRC20, OXCT2,
DAPK3, ANKRD2, SPTB, CCDC40, SPON2, IGF1R, NTHL1, HIF1AN, C3orf18, CCDC57, GHSR, ERI3, LTBR, SNAPC4, ESPN, MYBBP1A, STUB1, FAM50A, ARHGEF10, PHLDA3, NBL1, LHX1, GIT1, CD7, MAP4,
PDX1, PDGFA, KCNF1, STOML1, NAA80, CLDN9, MPZL2, FGF6, NAAA, NLE1, CES1P1, CLSTN3, PLA2G2E, DNAJC17, RFX2, PSPN, ATIC, NCLN, LGALS14, STX11, WWTR1, FAM182A, FJX1, SRM, THOP1,
ACP2, RLN2, AMDHD2, SLC67A1, MOGS, DNAAF5, PRR5, RAI14

Gene list: BRD-K27458941
